BRD-K37691127_-666_A375_6.0_h_10.0_um
Homo sapiens, Harmonizome dataset LINCS L1000 CMAP Signatures of Differentially Expressed Genes for Small Molecules

Set type: small molecule perturbation
Association: gene-small molecule associations by differential expression of gene following small molecule perturbation
Measurement: gene expression by L1000 assay

Increased expression (40):
- PMAIP1 (phorbol-12-myristate-13-acetate-induced protein 1)
- FAM162A (family with sequence similarity 162 member A)
- IGL (immunoglobulin lambda locus)
- HILPDA (hypoxia inducible lipid droplet associated)
- BNIP3 (BCL2 interacting protein 3)
- ARHGEF2 (Rho/Rac guanine nucleotide exchange factor 2)
- F2RL1 (F2R like trypsin receptor 1)
- HSPA13 (heat shock protein family A (Hsp70) member 13)
- SLC26A3 (solute carrier family 26 member 3)
- HERPUD1 (homocysteine inducible ER protein with ubiquitin like domain 1)
- IFITM1 (interferon induced transmembrane protein 1)
- EXPH5 (exophilin 5)
- BNIP3L (BCL2 interacting protein 3 like)
- PEG3 (paternally expressed 3)
- KRT23 (keratin 23)
- VEGFA (vascular endothelial growth factor A)
- MXI1 (MAX interactor 1, dimerization protein)
- 1060P11.3
- ISG20 (interferon stimulated exonuclease gene 20)
- DDIT4 (DNA damage inducible transcript 4)
- KDM3A (lysine demethylase 3A)
- AK4 (adenylate kinase 4)
- TPD52 (tumor protein D52)
- GLRX (glutaredoxin)
- SULF1 (sulfatase 1)
- IGFBP3 (insulin like growth factor binding protein 3)
- SCGB2A2 (secretoglobin family 2A member 2)
- MX1 (MX dynamin like GTPase 1)
- SELENOP (selenoprotein P)
- P4HA1 (prolyl 4-hydroxylase subunit alpha 1)
- CLIC4 (CLIC family member 4)
- ALDOC (aldolase, fructose-bisphosphate C)
- DSP (desmoplakin)
- NDRG1 (N-myc downstream regulated 1)
- ID4 (inhibitor of DNA binding 4)
- SLC2A3 (solute carrier family 2 member 3)
- COXFA4L2 (cytochrome c oxidase hypoxia associated subunit FA4L2)
- PGK1 (phosphoglycerate kinase 1)
- INHBA (inhibin subunit beta A)
- RAPGEF5 (Rap guanine nucleotide exchange factor 5)

Decreased expression (24):
CBR3, CCNF, LDLR, CCNB2, MOK, DNAJB1, KIF20A, HSPA1A, TIPARP, SLIRP, UBE2S, AURKA, CEMIP2, DLGAP5, GNG11, EXOSC4, HSPA8, HLTF, TOP2A, PLK1, CDKN3, FOLR1, BAG3, PNMA1
